Organism: Homo sapiens
Source: Harmonizome dataset Carcinogenome Chemical Perturbation Carcinogenicity Signatures
Set type: small molecule perturbation
Association: gene-small molecule perturbation associations by differential expression of gene following small molecule perturbation
Measurement: gene expression by L1000 assay

Increased expression (14):
- WIF1 (Wnt inhibitory factor 1)
- GPER1 (G protein-coupled estrogen receptor 1)
- SPAG4 (sperm associated antigen 4)
- INPP4B (inositol polyphosphate-4-phosphatase type II B)
- PDIA5 (protein disulfide isomerase family A member 5)
- FBXL12 (F-box and leucine rich repeat protein 12)
- IGHMBP2 (immunoglobulin mu DNA binding protein 2)
- MMAB (metabolism of cobalamin associated B)
- GALNT14 (polypeptide N-acetylgalactosaminyltransferase 14)
- RPP38 (ribonuclease P/MRP subunit p38)
- GPHRA (golgi pH regulator A)
- TIMP2 (TIMP metallopeptidase inhibitor 2)
- CHAD (chondroadherin)
- HLA-DRA (major histocompatibility complex, class II, DR alpha)

Decreased expression (18):
- CHIC2 (cysteine rich hydrophobic domain 2)
- TARBP1 (tRNA guanosine 2 -O-methyltransferase TARBP1)
- SLC35F2 (solute carrier family 35 member F2)
- VDAC1 (voltage dependent anion channel 1)
- MSN (moesin)
- HAT1 (histone acetyltransferase 1)
- SCYL3 (SCY1 like pseudokinase 3)
- DYNLT3 (dynein light chain Tctex-type 3)
- PFN1 (profilin 1)
- CIAPIN1 (cytokine induced apoptosis inhibitor 1)
- OLA1 (Obg like ATPase 1)
- ATG3 (autophagy related 3)
- LSM5 (LSM5 homolog, U6 small nuclear RNA and mRNA degradation associated)
- GGCT (gamma-glutamylcyclotransferase)
- SEC61G (SEC61 translocon subunit gamma)
- GMFG (glia maturation factor gamma)
- S100A11 (S100 calcium binding protein A11)
- MGST3 (microsomal glutathione S-transferase 3)

Gene set: CRCGN015_MCF10A.WT.HP_24H:J05
vinyl toluene 33.32 um perturbation at 24 h in MCF10A.WT.HP (Carcinogenome)
